Organism: Homo sapiens
Source: Harmonizome dataset Carcinogenome Chemical Perturbation Carcinogenicity Signatures
Set type: small molecule perturbation
Association: gene-small molecule perturbation associations by differential expression of gene following small molecule perturbation
Measurement: gene expression by L1000 assay

Increased expression (27):
- DYRK3 (dual specificity tyrosine phosphorylation regulated kinase 3)
- ADAM10 (ADAM metallopeptidase domain 10)
- ANO10 (anoctamin 10)
- DHRS2 (dehydrogenase/reductase 2)
- GATA2 (GATA binding protein 2)
- TBX2 (T-box transcription factor 2)
- HDGFL3 (HDGF like 3)
- PDLIM1 (PDZ and LIM domain 1)
- TXNRD1 (thioredoxin reductase 1)
- IGHMBP2 (immunoglobulin mu DNA binding protein 2)
- FHL2 (four and a half LIM domains 2)
- MLLT11 (MLLT11 transcription factor 7 cofactor)
- SMAD3 (SMAD family member 3)
- HMOX1 (heme oxygenase 1)
- SERPINE1 (serpin family E member 1)
- FZD1 (frizzled class receptor 1)
- RPL39L (ribosomal protein L39 like)
- HOXA5 (homeobox A5)
- STX1A (syntaxin 1A)
- MINDY2 (MINDY lysine 48 deubiquitinase 2)
- MAMLD1 (mastermind like domain containing 1)
- GCLM (glutamate-cysteine ligase modifier subunit)
- CTSL (cathepsin L)
- BRAF (B-Raf proto-oncogene, serine/threonine kinase)
- CHIC2 (cysteine rich hydrophobic domain 2)
- RAB21 (RAB21, member RAS oncogene family)
- CHST11 (carbohydrate sulfotransferase 11)

Decreased expression (21):
- NPDC1 (neural proliferation, differentiation and control 1)
- CAB39 (calcium binding protein 39)
- BASP1 (brain abundant membrane attached signal protein 1)
- CREB1 (cAMP responsive element binding protein 1)
- DCK (deoxycytidine kinase)
- S100A4 (S100 calcium binding protein A4)
- PRR15L (proline rich 15 like)
- ARID4B (AT-rich interaction domain 4B)
- HMGCR (3-hydroxy-3-methylglutaryl-CoA reductase)
- RGS2 (regulator of G protein signaling 2)
- SLC35F2 (solute carrier family 35 member F2)
- IPO13 (importin 13)
- SYNE2 (spectrin repeat containing nuclear envelope protein 2)
- HMGCS1 (3-hydroxy-3-methylglutaryl-CoA synthase 1)
- ALDOC (aldolase, fructose-bisphosphate C)
- ADORA3 (adenosine A3 receptor)
- PRSS8 (serine protease 8)
- CCND2 (cyclin D2)
- NFIL3 (nuclear factor, interleukin 3 regulated)
- RAB25 (RAB25, member RAS oncogene family)
- ANKRD10 (ankyrin repeat domain 10)

Set: CRCGN016_MCF10A.WT.HP_24H:C09
cw-051 perturbation at 24 h in MCF10A.WT.HP (Carcinogenome)
